Organism: Homo sapiens
Source: Enrichr library Kinase Perturbations from GEO
Set type: genes differentially expressed after knockdown, knockout, mutation or overexpression of the named gene
Resource: http://www.ncbi.nlm.nih.gov/geo/

Up-regulated or higher (300):
ABCA2 ABRAXAS1 ACBD5 ACSL1 ADGRB3 ADSS2 AHCYL2 ALB ALG3 ALS2 ANKRD44 ANO10 ANO6 ANXA3 APTX ARHGAP26 ARID3B ARL8A ARL8B ATP11A ATP6V0A2 B3GALNT2 BAIAP2L1 BAZ2B BEST3
BLZF1 BPTF BZW1 C1orf115 C22orf15 C7orf57 CACNA1S CAMSAP1 CASK CC2D1B CCDC85C CCDC88C CD276 CDS1 CDS2 CELF1 CELSR3 CFAP91 CIAO1 CLEC4C CNPY1 CPPED1 CSNK1G3 CSTB CTSB
CUTC CYP1A1 DCAF10 DCAF13 DCAF4L1 DDX47 DEFB119 DENND10 DESI1 DEUP1 DNAJB11 DNM1P41 DRAXIN DROSHA DTX3 ECHDC2 EFHB EHD3 ELOCP28 ERVH48-1 ESRRG ESYT2 FAM227B FAM3C FANCC
FASTKD2 FBXW2 FBXW7 FEZF2 FKBP14 FMR1NB FOXN2 FTL FZD5 FZR1 GAPVD1 GFM1 GNAO1-AS1 GNS GPATCH1 GPRASP3 GRIN2D GRSF1 HERC1 HERC2 HIVEP1 HMGN3-AS1 HSF5 HSPA6 INHBC
INO80 INPP4A INPPL1 INSL5 ITGA2 ITPR2 JPH3 KAT2A KBTBD11 KCMF1 KCNH5 KCTD14 KCTD7 KIAA1191 KIF13A KIF1C KIF21A KIR2DS4 KRIT1 KRT18 LACTB LGALS8 LINC00851 LINC00968 LINC01121
LINC01215 LOC101927282 LOC101929144 LOC101929210 LOC101929312 LOC101929454 LOC400590 LOC643201 LOC645321 LOC728073 LOC729083 LONRF1 LPIN2 LRRC57 LRRC61 MAP3K12 MAP3K9 MCFD2 MEAK7 METTL1 MIR570HG MMP20 MRPL3 MRPL45P2 MRTFA
MSL2 MTF1 MTR MYH7 MYT1L NAA35 NAG18 NDUFB8 NEK3 NFATC2IP NKG7 NOL4L NOTCH1 NPAS4 NPW NPY2R NRBF2 NSMAF NSUN2 OBSL1 ODAPH OIP5-AS1 OR10R2 OTULIN PACS2
PAGE1 PAIP1 PARS2 PATJ PAWR PCDHB15 PCDHB8 PCK1 PCP2 PCSK5 PDCD2 PDE8A PDZD2 PEAK1 PHF23 PHKA2 PIEZO1 PLA2R1 PNPLA6 POLR3D POMZP3 PORCN POU6F2 PPARA PREP
PSMB1 PSME4 PSMF1 PTPN14 QRSL1 QSOX2 RAB10 RAB1A RBSN RHBDD1 RHOXF1 RILPL1 RMND5A RNF114 RNF13 RNF141 RNF2 RP9 RPL27 RPS13 RPS18 RPS20 RPS26 RRAGD RRN3P3
RSF1 RUNDC1 SAMD12 SAMD8 SATB2 SEC23B SEC23IP SEMG2 SETD2 SETX SFTA3 SHC1P1 SLC22A13 SLC22A23 SLC25A17 SLC25A22 SLC25A3 SLC25A46 SLC25A51 SLC35G1 SLC38A7 SLC4A10 SLCO1B1 SMAP2 SMARCD2
SNHG17 SNRPN SNX25 SON SPSB1 SPZ1 SRP72 ST7-AS2 STATH STK38 STS SUPT20H SYCE3 TAAR5 TADA2B TAF1B TF THOC2 TIMM10B TIMM17A TMEM147 TMOD2 TMT1B TRMT44 TSTD2
TTC3 TUSC7 TYSND1 UFL1 UNC119B URI1 USF3 VCP VIRMA VPS53 VWDE WDR20 WDR82 XPO4 YIF1A ZCCHC17 ZHX3 ZNF252P ZNF542P ZNF568 ZNF586 ZNF829 ZNF839 ZNF880 ZSCAN25

Down-regulated or lower (300):
BRAF, POM121L12, STXBP5L, TEX26, ARMC9, FABP7, GP1BA, TRIM48, SLC30A10, LINC00328, LGALS4, PBK, FBXL21P, LOC100289333, ATP10D, AKAP12, FLJ34521, EMP1, MBD3L1, NPR2, SHROOM4, LINC00161, KCNE2, MED18, SMIM10,
CSMD2, LINC00593, CPED1, KLHL27, SPAG16, ARHGEF12, RO60, COL7A1, TMEM247, CCN3, NTRK3, MDH1B, FUT6, LY6D, SLC6A12, SRRM4, BAIAP3, TAGLN2, TSSK2, LOC101929073, CFAP73, LOC200830, CTH, LOC100505851, SNX31,
GNG4, SHMT1, GABRA4, TEX41, TEX13B, C1orf105, ZEB1, GFI1B, HOXC8, CYLC1, ESCO2, LOC100507065, FOXO6, BUB1, ALDOAP2, LINC01561, NUMBL, MS4A7, TPT1-AS1, TRAF3IP3, DDR1-DT, LINC00867, ZNF397, ART5, GIMAP1,
SLC6A16, ETV5, LOC729164, TRIM55, ERV3-2, CNTN1, SLC7A3, TTC23L, ARAP2, EXOC3L2, CR2, IGFBP7-AS1, SPAG6, ZFY-AS1, NLRP5, ITGB3BP, LOC101926892, CENPA, LOC729732, LOC285889, FOLH1, AMH, ZNF257, APOA5, RUSC2,
TRMT5, TMEM145, ADAM20, TCF20, FHAD1, HES2, LINC00102, SNX32, SASS6, CACNA1E, OPRK1, HOXB6, LOC728690, ZC3H12B, LOC100288490, EPB41L3, LOC255654, NCF4, SPATA16, IL23R, GBP6, FGB, LINC00470, PARD3B, CENPF,
A2ML1, LOC101928222, LOC388456, CCP110, BCORP1, CXCR1, LOC101927869, CCDC110, SCEL, EVA1C, THAP7-AS1, SPART-AS1, RASSF4, RGS1, MS4A6A, GPR21, ADAM29, MAPK12, CCDC88A, UFC1, STRC, TAS2R7, H3C8, TNMD, GSN-AS1,
TAGAP, PRL, NAP1L4, ABCC9, ZNF721, FAM13A, SEMA6D, LINC00523, KALRN, AIF1, IER5, UCN3, LILRA6, GPA33, CMA1, ABTB3, LINC00343, MEIOC, HRH1, TBX20, TINAG, GPM6B, EBF1, LOC100506457, MAMDC2-AS1,
APCDD1L-DT, HDHD5, ZNF660, HOATZ, LOC101927914, PLA2G12B, FAM217A, EGFLAM-AS2, TSHZ2, DHRS9, EFHC2, SH2D1B, CYP2U1, LOC100507277, AKAP14, DEFB118, VWA8-AS1, LOC646241, PATE1, LINC00354, PIMREG, KCNJ2, TROAP, RRS1-DT, N4BP2L1,
CALD1, ICA1L, TRPM6, AKAP8L, CKAP5, SV2C, LINC01091, FLJ25758, TMEM74, NRROS, FGD2, SH3RF2, TYRO3P, LOC101927310, DNAJB13, CYP3A7, POSTN, AURKA, SST, MROH7, LOC101928663, CTNNA3, GCK, CNBD1, TOMM70,
LOC100507351, IL1RAPL1, SSPN, SRSF6, CD300LB, ANKRD30BP3, EZH1, MYLK, SCRG1, LOC100130264, TMCO5A, SOX10, OSBPL6, RASAL2, GRK2, LOC145845, HMGB2, LOC284630, RORA, IQGAP3, KCNK17, SNTG2, LOC101929504, CNTLN, KRT33B,
MTMR7, KCNT2, LOC100506071, PCLO, LHFPL5, IL17F, CD226, ANKRD30BP2, LOC253573, POLR2H, CRMA, PAPPA2, MUSK, TXNDC15, KCNE1, WFDC10A, ATAD3A, PCDH20, LINC00460, GOLGA2P5, EPB41L4A-AS2, CLPS, CBLL2, FBLN1, MOSPD2,
SNORA74A, PNMA2, IGF2BP3, TRHR, ZNF101, LOC100630918, ATP11A-AS1, KRT38, OMD, LTN1, CEACAM4, CCDC152, MMP2, TTC41P, AAR2, PIK3C2G, BNC2, LOC101928525, MYOM1, AMZ1, PCDH17, ZMYND10, CHL1, CNGB3, CASC2

Gene set: CDK4_knockdown_143_GSE31912
Study: GSE31912
